# guanethidine-5731

Organism: Homo sapiens
Source: Harmonizome dataset CMAP Signatures of Differentially Expressed Genes for Small Molecules
Set type: small molecule perturbation
Association: gene-small molecule associations by differential expression of gene following small molecule perturbation
Measurement: gene expression by microarray

Increased expression (97):
- ABCG1 (ATP binding cassette subfamily G member 1)
- AGRP (agouti related neuropeptide)
- AKT3 (AKT serine/threonine kinase 3)
- ALDH1B1 (aldehyde dehydrogenase 1 family member B1)
- APBB1 (amyloid beta precursor protein binding family B member 1)
- ASGR2 (asialoglycoprotein receptor 2)
- ATP9A (ATPase phospholipid transporting 9A)
- BDKRB1 (bradykinin receptor B1)
- C8orf44 (chromosome 8 putative open reading frame 44)
- CALHM2 (calcium homeostasis modulator family member 2)
- CASP1 (caspase 1)
- CHRNA6 (cholinergic receptor nicotinic alpha 6 subunit)
- CMKLR2 (chemerin chemokine-like receptor 2)
- CORO1A (coronin 1A)
- CPB2 (carboxypeptidase B2)
- CPSF1 (cleavage and polyadenylation specific factor 1)
- CSE1L (chromosome segregation 1 like)
- CSF2RB (colony stimulating factor 2 receptor subunit beta)
- DUOX2 (dual oxidase 2)
- FGF12 (fibroblast growth factor 12)
- FKBP15 (FKBP prolyl isomerase family member 15)
- FXYD3 (FXYD domain containing ion transport regulator 3)
- GPM6A (glycoprotein M6A)
- GRK5 (G protein-coupled receptor kinase 5)
- GYG2 (glycogenin 2)
- HEMK1 (HemK methyltransferase 1, mitochondrial release factors N(5)-glutamine)
- HFE (homeostatic iron regulator)
- HIPK3 (homeodomain interacting protein kinase 3)
- HOMER3 (homer scaffold protein 3)
- HP (haptoglobin)
- HS3ST2 (heparan sulfate-glucosamine 3-sulfotransferase 2)
- HSD17B1 (hydroxysteroid 17-beta dehydrogenase 1)
- HTR3A (5-hydroxytryptamine receptor 3A)
- IL11 (interleukin 11)
- ITFG2 (integrin alpha FG-GAP repeat containing 2)
- ITGB3 (integrin subunit beta 3)
- IZUMO4 (IZUMO family member 4)
- KCND3 (potassium voltage-gated channel subfamily D member 3)
- KCNJ4 (potassium inwardly rectifying channel subfamily J member 4)
- KCTD14 (potassium channel tetramerization domain containing 14)
- KLHL23 (kelch like family member 23)
- KLHL25 (kelch like family member 25)
- KRT86 (keratin 86)
- LDAH (lipid droplet associated hydrolase)
- LIMD2 (LIM domain containing 2)
- LIMK2 (LIM domain kinase 2)
- LMO7 (LIM domain 7)
- LMX1B (LIM homeobox transcription factor 1 beta)
- MAGEA8 (MAGE family member A8)
- MCOLN3 (mucolipin TRP cation channel 3)
- MMRN1 (multimerin 1)
- MTMR8 (myotubularin related protein 8)
- MTNAP1 (mitochondrial nucleoid associated protein 1)
- OPCML (opioid binding protein/cell adhesion molecule like)
- PAWR (pro-apoptotic WT1 regulator)
- PCDHGA10 (protocadherin gamma subfamily A, 10)
- PCOTH (prostate and testis expressed opposite C1QTNF9B and MIPEP)
- PDE2A (phosphodiesterase 2A)
- PHF14 (PHD finger protein 14)
- POU4F1 (POU class 4 homeobox 1)
- PRKAR2B (protein kinase cAMP-dependent type II regulatory subunit beta)
- PSG6 (pregnancy specific beta-1-glycoprotein 6)
- RAB6B (RAB6B, member RAS oncogene family)
- RFX2 (regulatory factor X2)
- RNF185 (ring finger protein 185)
- RPRM (reprimo, TP53 dependent G2 arrest mediator homolog)
- SARS2 (seryl-tRNA synthetase 2, mitochondrial)
- SERPINB13 (serpin family B member 13)
- SLC16A10 (solute carrier family 16 member 10)
- SLC1A7 (solute carrier family 1 member 7)
- SLC24A1 (solute carrier family 24 member 1)
- SLC25A21 (solute carrier family 25 member 21)
- SOCS3 (suppressor of cytokine signaling 3)
- SRCAP (Snf2 related CREBBP activator protein)
- ST3GAL5 (ST3 beta-galactoside alpha-2,3-sialyltransferase 5)
- STATH (statherin)
- SULF1 (sulfatase 1)
- SYT17 (synaptotagmin 17)
- TBC1D1 (TBC1 domain family member 1)
- TFCP2L1 (transcription factor CP2 like 1)
- TFEB (transcription factor EB)
- TJP3 (tight junction protein 3)
- TLN2 (talin 2)
- TMEM176B (transmembrane protein 176B)
- TMPRSS5 (transmembrane serine protease 5)
- TNFRSF25 (TNF receptor superfamily member 25)
- TTLL5 (tubulin tyrosine ligase like 5)
- UPF3A (UPF3A regulator of nonsense mediated mRNA decay)
- UPK3B (uroplakin 3B)
- UST (uronyl 2-sulfotransferase)
- VCL (vinculin)
- ZNF234 (zinc finger protein 234)
- ZNF235 (zinc finger protein 235)
- ZNF268 (zinc finger protein 268)
- ZNF446 (zinc finger protein 446)
- ZNF76 (zinc finger protein 76)
- ZNF93 (zinc finger protein 93)

Decreased expression (97):
- CLEC2B (C-type lectin domain family 2 member B)
- NUDT6 (nudix hydrolase 6)
- GRB7 (growth factor receptor bound protein 7)
- CDK6 (cyclin dependent kinase 6)
- ZNF862 (zinc finger protein 862)
- SLC43A1 (solute carrier family 43 member 1)
- TRMT2A (tRNA methyltransferase 2A)
- ARFIP2 (ARF interacting protein 2)
- ZNF480 (zinc finger protein 480)
- KCNMB3 (potassium calcium-activated channel subfamily M regulatory beta subunit 3)
- TCEAL2 (transcription elongation factor A like 2)
- SCAMP5 (secretory carrier membrane protein 5)
- SUZ12P1 (SUZ12 pseudogene 1)
- STARD13 (StAR related lipid transfer domain containing 13)
- EHHADH (enoyl-CoA hydratase and 3-hydroxyacyl CoA dehydrogenase)
- H2BC10 (H2B clustered histone 10)
- CLDN15 (claudin 15)
- EFNA3 (ephrin A3)
- TRIM25 (tripartite motif containing 25)
- HOXC10 (homeobox C10)
- CAPN15 (calpain 15)
- HDAC5 (histone deacetylase 5)
- RPAP2 (RNA polymerase II associated protein 2)
- PRAMEF11 (PRAME family member 11)
- FANCC (FA complementation group C)
- ANKRD36 (ankyrin repeat domain 36)
- PUS7L (pseudouridine synthase 7 like)
- DBF4B (DBF4B-CDC7 kinase regulatory subunit)
- ACTR8 (actin related protein 8)
- ZC3H12A (zinc finger CCCH-type containing 12A)
- PAIP2B (poly(A) binding protein interacting protein 2B)
- KDM4D (lysine demethylase 4D)
- MTMR11 (myotubularin related protein 11)
- H2AC14 (H2A clustered histone 14)
- AAAS (aladin WD repeat nucleoporin)
- SLC39A1 (solute carrier family 39 member 1)
- PLCD1 (phospholipase C delta 1)
- TRIM9 (tripartite motif containing 9)
- CCDC88C (coiled-coil and HOOK domain protein 88C)
- CLUHP3 (CLUH pseudogene 3)
- DBNDD1 (dysbindin domain containing 1)
- IL6 (interleukin 6)
- SMU1 (SMU1 DNA replication regulator and spliceosomal factor)
- ALG12 (ALG12 alpha-1,6-mannosyltransferase)
- ZFHX2 (zinc finger homeobox 2)
- GRAMD1C (GRAM domain containing 1C)
- RBL1 (RB transcriptional corepressor like 1)
- ASIC3 (acid sensing ion channel subunit 3)
- SCAI (suppressor of cancer cell invasion)
- NDE1 (nudE neurodevelopment protein 1)
- VGF (VGF nerve growth factor inducible)
- ADAP2 (ArfGAP with dual PH domains 2)
- IFI6 (interferon alpha inducible protein 6)
- ACADSB (acyl-CoA dehydrogenase short/branched chain)
- ZNF747 (zinc finger protein 747)
- HOXA1 (homeobox A1)
- XYLT2 (xylosyltransferase 2)
- ZNF671 (zinc finger protein 671)
- FOXC1 (forkhead box C1)
- TNRC6B (trinucleotide repeat containing adaptor 6B)
- RPL23AP32 (ribosomal protein L23a pseudogene 32)
- ZNF10 (zinc finger protein 10)
- SPEG (striated muscle enriched protein kinase)
- TFAP4 (transcription factor AP-4)
- SEC61A2 (SEC61 translocon subunit alpha 2)
- AEN (apoptosis enhancing nuclease)
- CCT6B (chaperonin containing TCP1 subunit 6B)
- ANXA2P3 (annexin A2 pseudogene 3)
- CTC1 (CST telomere replication complex component 1)
- MAP6D1 (MAP6 domain containing 1)
- MX1 (MX dynamin like GTPase 1)
- UNC119 (unc-119 lipid binding chaperone)
- ACVR2B (activin A receptor type 2B)
- C1RL (complement C1r subcomponent like)
- PLAAT4 (phospholipase A and acyltransferase 4)
- ZNF75D (zinc finger protein 75D)
- PC (pyruvate carboxylase)
- ZNF574 (zinc finger protein 574)
- MCMBP (minichromosome maintenance complex binding protein)
- TGFB3 (transforming growth factor beta 3)
- DIXDC1 (DIX domain containing 1)
- JAM3 (junctional adhesion molecule 3)
- COQ6 (coenzyme Q6, monooxygenase)
- MFGE8 (milk fat globule EGF and factor V/VIII domain containing)
- RAB3IL1 (RAB3A interacting protein like 1)
- PITPNM1 (phosphatidylinositol transfer protein membrane associated 1)
- MICOS10P1 (MICOS10 pseudogene 1)
- MYLIP (myosin regulatory light chain interacting protein)
- TAGLN (transgelin)
- C1R (complement C1r)
- ERN2 (endoplasmic reticulum to nucleus signaling 2)
- ZNF442 (zinc finger protein 442)
- MTA2 (metastasis associated 1 family member 2)
- CDT1 (chromatin licensing and DNA replication factor 1)
- THBS3 (thrombospondin 3)
- TSKU (tsukushi, small leucine rich proteoglycan)
- ZNF350 (zinc finger protein 350)
